MCF7 OFLOXACIN 10NM 24H
Homo sapiens, Enrichr library Sciplex Drug Perturbation Signatures 2025

Set type: genes differentially expressed after treatment with a drug or compound
Resource: https://jaspar.elixir.no/

Up-regulated or higher (499):
AAGAB, AATF, ABAT, ABCA12, ABHD12, ABHD17B, ABHD2, ABL1, ABR, ACBD3, ACOD1, ACTR2, ADNP, ADPGK, AHCYL1, AHI1, AHNAK, AMBRA1, AMZ1, ANKS1B, APRT, AREG, ARHGAP24, ARHGEF28, ARIH1,
ARMC7, ARMH4, ARPC2, ARSG, ASAP1, ASCC1, ASF1B, ATAD2B, ATG16L1, ATG5, ATP1B3, ATP2B4, ATP5F1D, ATP6V1A, ATRNL1, ATRX, ATXN7, B4GALT1, BACE1, BACE2, BAZ1B, BBS9, BCAR3, BCAS2, BCAS3,
BCAS4, BCL7A, BIRC6, BMPR1A, BMS1, BNIP3L, BOLA1, CA12, CALM2, CAMK2G, CAMSAP2, CAND1, CAPN8, CARM1, CARS2, CASK, CAV1, CBL, CCDC47, CCN5, CCT7, CD9, CDC42BPB, CDIPT, CDK12,
CDR2, CENPB, CEP128, CERS4, CFAP161, CGN, CHD1L, CHD3, CHKA, CHPT1, CHSY1, CLIC4, COG8, COMMD1, COPG2, COX5B, COX8A, CPSF7, CRACD, CRBN, CREB1, CRKL, CSTF1, CTCF, CTDSPL2,
CTNNA3, CTSA, CTSB, CTSD, CUEDC1, CUX1, CYP1B1, CYP20A1, DARS1, DCAF5, DCLK1, DCLRE1C, DDB1, DDRGK1, DEK, DENND10, DENND4A, DFFA, DIAPH3, DMXL2, DNAJC13, DNMBP, DPEP2, DPM2, DPP9,
DSPP, DSTN, DTNB, DUSP16, DYRK1A, ECE1, EEF1A2, EEIG1, EIF4G3, ELOVL5, EMC3, EMP2, ENAH, EPCAM, ERBB4, ESR1, ETF1, EXTL3, EZR, FAF2, FAM120AOS, FAM133B, FAM174B, FAM193A, FANCC,
FARP1, FBXL17, FBXO34, FERMT2, FGFR1OP2, FHIT, FIBCD1, FN1, FNDC3B, FOXK2, FYCO1, GANAB, GAPVD1, GATA3, GATAD2B, GIGYF2, GLI3, GLS2, GNB1, GNGT1, GPATCH2L, GPR137C, GPRC5A, GPSM2, GRAMD1A,
GREB1L, GRHL2, GRINA, H1-10, H3-3B, HACD2, HDAC3, HDGF, HELLS, HERC4, HIF1A, HNMT, HOOK2, HS2ST1, HSCB, HSPB1, IFI27, IGFBP4, IGSF1, INPP4A, INPP4B, INPP5B, INTS2, IRF2BPL, IRS1,
ISG20, ITGA3, ITGB6, JAK2, KAT6A, KCTD13, KDM5B, KIAA1328, KIF14, KIF1B, KIF1C, KIF22, KIF2A, KLF6, KLHL22, KMT2C, KPNA1, KPNA3, KPNA6, KPNB1, KRIT1, KRT8, KRTAP11-1, LARGE1, LDLR,
LGALS3, LGALS3BP, LHFPL2, LIN52, LITAF, LOC112694756, LPCAT3, LRCH3, LRPPRC, LRRC28, LRRC58, LUC7L, LUC7L3, LURAP1L, MAML3, MAN1B1, MAP3K11, MAP7D3, MAPT, MARCHF7, MARVELD2, MBD5, MCM7, MDK, MDM2,
MFGE8, MFHAS1, MGP, MIDEAS, MLXIP, MNAT1, MPHOSPH8, MRNIP, MRPS23, MRTFA, MRTFB, MSI2, MYBL1, MYH9, MYL12A, MYO1D, MYO1E, N4BP2L2, NAALADL2, NAPEPLD, NCAM2, NCAPD3, NCKAP1, NCOA3, NCOR2,
NDC1, NFAT5, NFATC3, NFE2L2, NIBAN2, NMD3, NOCT, NOL8, NPLOC4, NPNT, NR4A2, NRG3, NRIP1, NT5DC3, NUCB2, NUDCD1, NUP160, OCIAD1, OSBPL9, P3H4, PALLD, PARD6B, PAWR, PDCD4, PDE8A,
PHF12, PHIP, PIF1, PIK3C2B, PIP5K1A, PKM, PLAA, PLCXD3, PLD3, PLOD2, PLXDC2, POGZ, POLA1, POLK, POLR1B, POLR2A, POLR3A, PON2, POU2F1, PPIB, PPM1D, PPP1R13B, PPP2R5E, PPP6R3, PRAG1,
PRRC2C, PRSS23, PSD3, PSMB5, PTGES2, PTPN12, PTRH2, PUF60, QPCTL, RABEP1, RAD51B, RALY, RANBP17, RAP1B, RAPH1, RBFOX2, RDX, REEP3, RFWD3, RFX7, RHOBTB3, RHOT1, RIMS2, RMND1, RNF10,
RNF38, RNF5, RPL5, RPLP2, RPN2, RPP38, RPRD2, RPS27, RPS29, RPS5, RSL24D1, RTF1, S100PBP, SARAF, SBNO1, SDK1, SEC23A, SEMA3B, SEPHS1, SERINC5, SESN1, SETD3, SETD5, SEZ6L2, SH3D19,
SHMT1, SHTN1, SIAH2, SINHCAF, SLC12A2, SLC20A2, SLC25A25, SLC25A36, SLC26A2, SLC2A1, SLC35F5, SLC38A10, SLC39A10, SLC39A11, SLC44A1, SLC44A2, SLC71A2, SMARCA4, SMARCC1, SMG1, SMIM44, SMURF2, SNF8, SORT1, SPAST,
SPRED2, SPTBN2, SPTSSB, SREBF2, SRGAP1, SSBP2, ST3GAL2, ST7L, ST8SIA6, STAU1, STK10, STK24, STK38, STK38L, STK40, STX12, SUGP2, SYDE2, TACSTD2, TAF2, TANC1, TANC2, TASOR2, TBK1, TEAD1,
TEX14, THBS1, THRB, TLK2, TMEM131, TMEM181, TMEM184C, TMEM205, TMEM223, TNIP2, TNPO2, TNPO3, TNRC18, TPM1, TPM4, TPRG1, TPST1, TPX2, TRAFD1, TRIM27, TRIM28, TRIM37, TRIO, TRPC4AP, TSEN34,
TTC17, TUBD1, TWSG1, TXNL4B, UACA, UBAP2L, UBE2B, UBE2H, UBE2R2, UGCG, UGDH, ULK1, UNK, USP15, USP40, VAV3, VCL, VCP, VKORC1, VMP1, VPS13A, VPS35L, VPS45, VPS54, VTI1A,
WAC, WASHC4, WDR82, WWOX, WWP1, XBP1, XRN2, YAP1, YME1L1, ZBTB2, ZC3H4, ZCCHC14, ZFAND6, ZFYVE21, ZHX2, ZMYM4, ZMYM5, ZNF217, ZNF33A, ZNF394, ZNF398, ZNFX1, ZNHIT1, ZNRF1

Down-regulated or lower (500):
TRIP11, CCND1, EPN2, ALCAM, RTN4, SRRM2, DOCK9, CBX5, PLK2, BAZ1A, DPH6, SIL1, TBL1X, RPL6, NPAS3, SOX4, SRPK2, VAMP8, SPG11, TLK1, UBR1, NEBL, UGGT1, NSD1, MED13,
PRLR, WASL, MAP2K4, TSPAN14, NFIB, POLR1D, PCBP3, TAMM41, SRBD1, KSR2, ATF7IP, SHPRH, ZZZ3, RALGAPA2, ZC3H18, STRBP, HS6ST1, PBX1, MECP2, TRAPPC9, IGF2R, XPO1, RPL37, RGS6, FASN,
SHOC2, RPL15, VPS13B, ROCK1, RPN1, LMNA, SLX4IP, ARFIP1, ABCB9, APMAP, CALR, RPS21, CHD6, SMARCC2, EEA1, RPL4, CCNI, ADGRG6, RRBP1, URM1, SYT1, MYB, PPM1E, UBN2, ACTG1,
SCAF8, PTPN2, EBPL, RPL23A, HECTD4, OGDH, RNF130, GNL3L, SLTM, RAB3D, PABPC1, MRPL13, FMN1, TPT1, LMBR1, PARN, SGCG, TUG1, AVL9, TMEM41A, ASXL1, DNAJC1, ZC3HAV1, ARHGAP35, PCNT,
FAM222B, MARK3, RPL14, ANKRD11, HOMER2, KIAA0319L, TGOLN2, CSTPP1, PTMA, SGMS1, EVL, NIPBL, UBE4A, SRRM1, CKAP2, NEDD4, EIF4G1, TMBIM6, GSK3B, BPTF, HMCN1, DCDC2, FOXO1, INPP5A, NRDE2,
MYO6, SUCO, NHP2, SIPA1L3, SNX24, ATP9A, CAMK1D, NCOA2, RCOR1, MAGT1, TTC3, UPF2, CAMTA1, MAD1L1, TPR, KRT18, PCSK6, TMOD3, RACK1, DSCAM, ZC3H13, CDYL, RSF1, S100A10, RBM47,
PARP6, HSP90AA1, MTPN, KCNK6, PRDX5, GTF2IRD1, MAP4K3, TMSB10, PTEN, CBX3, MAP3K5, RPL39, OGFR, PLXNA4, BRIP1, SPTLC2, STAG2, MAPKAP1, TRPS1, GPATCH8, TCF12, ZMYND8, NEK7, TAOK3, ESF1,
ZNF652, NALF1, MYOF, SHANK2, TRIQK, FLNB, ARHGAP11B, CDK19, SVIL, MCCC2, TTC6, ITGB4, PLCB1, MTMR14, COP1, AP2S1, PFKL, SYTL2, PPP3CA, CRYBG1, PHAX, HIVEP1, LYPD6B, RPS17, CACNG4,
CYFIP1, TCERG1, PHACTR4, UBB, TASP1, TMEM164, DNAAF9, LONRF2, SRSF4, MCFD2, TOM1L1, DIDO1, GNA14, KAT6B, RPL18, SLC39A6, TRA2B, LRP1B, SOD2, TMEM245, PIP4K2A, APOOL, ADCY1, STX6, SLC24A3,
WDR26, RBM39, NSMCE2, GLRA3, OGA, FAM168A, BAIAP2L1, RNF169, GNAQ, ALMS1, HDAC8, LY6E, NAA15, IQANK1, METTL15, ZFYVE16, BSG, TENT5A, WDR70, HSP90B1, RREB1, BMPR2, ASCC3, RAI1, LAMP2,
AGAP1, SF3B2, SEPTIN10, AXIN1, PPP4R1, PTPRG, PDXDC1, TPM3, TMTC2, CHD7, RGS12, ASPM, KANK2, CDKAL1, TOP1, E2F6, SERP1, ZNF124, ST8SIA4, PIK3R1, TMEM131L, SETX, ARID4B, PITPNC1, RPS8,
SIK3, GAN, NSD3, RPS6KA5, TBC1D9, RPRD1A, ZFP64, AKAP9, TBL1XR1, GRB2, NT5C2, LRBA, RPS12, ACBD6, IGFBP5, MDM4, FRMD5, XRCC6, IMMP2L, TXN2, KRT19, AGR2, DCAF10, POLR1A, SSR4,
SMYD3, LSM14A, DIP2B, KLHDC4, RPS9, SEPTIN9, DSTYK, ADCY9, RPS2, RPL12, BLZF1, UPF1, ST3GAL1, VEZT, PCNX2, ARHGEF12, TBCA, MAP4, RPS16, SCAMP2, ATP2A2, PPP1R7, CDK13, MTSS1, RABGAP1L,
ZCCHC10, PRKDC, LATS1, BOD1L1, TFDP2, AHCYL2, GALNT10, CLSTN2, SNX13, PHGDH, ESRP1, SUPT20H, BAZ2A, RPS18, SREBF1, ROCK2, ASH1L, SON, ZFR, IARS1, FNBP1, MRFAP1, PPP6R2, GFRA1, SLC7A2,
KMT5B, XRCC5, SPG21, RPL30, MKI67, UBTF, PRRC2B, PPP1CA, HIBADH, OPA3, PPP1R15B, SCD, CHD4, SAMD8, AGPAT5, ENO1, KAZN, UBE2K, DOCK1, R3HDM2, EIF2AK1, CD81, ENOSF1, MED13L, GTF2I,
GALK2, PTPN11, GTF3C1, EIF3E, TUBA1B, SERPINA3, PSMD5, WARS1, SH3RF1, PSMC5, NRCAM, FOXA1, ARMC9, KMT2A, JARID2, TRIM24, NEMP1, CAPZA1, MGAT5, KCNJ3, MPP7, TMEM117, SYNE2, TRPM7, PKN2,
USP48, CADM1, NIN, SEC16A, PPP2R5C, MBTPS1, MICAL3, LYPD6, ADAMTS19, RXRA, SCAPER, FGF13, BRAF, ARMH3, YWHAE, APLP2, FBXO11, TMCC1, NCOR1, TFF1, BMP7, GPHN, USP9X, ZSWIM5, RPS19,
DDX17, IGF1R, PRR11, CYRIB, PUM2, LARP1, APBB2, TMEM150C, MED27, HDGFL3, DCP2, RPS6, SPIDR, EHBP1, ANAPC16, MACF1, SUMO2, FLNA, HIVEP3, MYO10, SPIRE1, HS3ST3A1, ZNF654, EXOC6B, KIAA1671,
RBBP6, SAMD4B, MAP7, UBE2D3, SYCP2, EIF3H, MB21D2, NEK1, TYW1, HECTD1, USP22, HELZ2, HUWE1, PBX3, SMG7, TOMM20, LRIF1, SNX6, CAMKMT, RERE, LRRFIP1, AKAP13, PAN3, SEMA3C, PPM1B,
NFX1, CDC123, EIF3A, PCLO, RERG, SERBP1, KIF5B, ESYT1, CSE1L, SMURF1, CTNND2, COG5, ITFG1, ITGB1, LAPTM4A, CD276, NF1, PKP4, RPL32, SIN3A, TRIM33, BAZ2B, HIP1, ANKIB1, PTGES3
